Set: Dimethyl Itaconate Wave Nf-Κb GSE110749 1
Species: Mus musculus
Database: Enrichr library RNAseq Automatic GEO Signatures Mouse
Study: GSE110749
Set type: genes differentially expressed between conditions of a GEO RNA-seq study

Up-regulated or higher (250):
2510009E07Rik, A530064D06RIK, Abcc1, Abcc4, Abr, Acss2, Afg3l2, Afp, Ago2, Agpat4, AI314180, Akr1a1, Akr1b8, Akr1c13, Alas1, Aldoa, Alox5ap, Alyref, Amfr, Ampd3, Aprt, Atf5, Atp6v0d1, Atp6v0e, Atp6v1b2,
Atp6v1h, Banf1, Blcap, Blvrb, Card19, Cat, Cbr3, Ccdc141, Ccdc200, Cd300a, Cd63, Cd81, Cd9, Cdipt, Cdk7, Cdk9, Cdkn1c, Churc1, Cisd2, Clec4d, Clec4n, Clec7a, Creg1, Cuedc1, Cyb5a,
Dcaf12, Ddb1, Dnajb4, Dvl1, Eaf1, Ednrb, Eef1e1, Egln1, Eif4a1, Eif5, Emc1, Eno1, Epn2, Erdr1x, Esd, Esyt1, Etfrf1, Fabp7, Fam13a, Fam20c, Fkbp1a, Flna, Flrt2, Fosl1, Fth1,
Ftl1, G6pdx, Gabarapl1, Gadd45g, Gas2l3, Gbe1, Gclc, Gclm, Ggt5, Gigyf1, Glul, Gm21972, Gnat3, Gpc1, Gss, Gsta3, Gstm1, Gsto1, Gstp1, Gsr, Hmga1, Hmga1b, Hmox1, Hnrnpll, Homer3,
Hras, Hsp90aa1, Htatip2, Hvcn1, Dap, Ikbkg, Ipo13, Itgb2, Jcad, Kcmf1, Kctd9, Klc1, Kmt5a, Lars2, Lgals3, Lipa, Llgl1, Lrp8, Lrrc59, Lrrfip2, Mafg, Magohb, Man1a2, Maoa, Map4k4,
Marchf2, Met, Mfap3l, Mgat4b, Mgst1, Mid1-ps1, Mief2, Mindy1, Mmp12, Mmp8, Psap, Mthfd2, Myh9, Mylip, Naip2, Niban2, Ninj1, Nme1, Nme2, Npc1, Oaz1, Oser1, Ostc, Panx1, Pdlim4,
Pgam1, Pgd, Pgk1, Pik3c2a, Pip5k1c, Pir, Pkm, Pla2g7, Plekho2, Plin2, Plpp3, Plxna1, Ppfibp2, Ppia, Ppp1r14b, Prdx1, Prdx6, Prkar2b, Prkcb, Prune1, Psmb3, Psmb5, Psmd14, Ptger2, Ptgr1,
Ptgr3, Ptpn12, Rabac1, Raf1, Ralgapa2, Ralgps1, Ran, Rexo2, Rit1, Rmc1, Rnf128, Rnf8, Rpl38, Rplp1, Rps6kc1, Rusc2, Samd8, Sap18, Cd36, Sema4b, Serpinb1b, Serpinb6a, Serpinb9, Serpinb9b, Set,
Slc11a1, Slc22a4, Slc23a2, Slc2a1, Slc30a1, Slc35b1, Slc40a1, Slc43a2, Slc48a1, Slc7a11, Smox, Sqor, Sqstm1, Srprb, Srxn1, Stxbp5, Suco, Taldo1, Tanc2, Tbca, Me1, Tcirg1, Tcp11l1, Tent4b, Tjp2,
Tkt, Tmed2, Tmem245, Tmem43, Tor1a, Trim56, Trnau1ap, Tsg101, Ttc12, Tuba1a, Tubb2a, Txnrd1, Ube2j2, Ube4b, Unc5b, Uri1, Vat1, Vcp, Vkorc1l1, Ypel5, Ywhag, Ywhah, Zbtb11, Zdhhc18, Zwint

Down-regulated or lower (250):
4930512M02Rik, 9930111J21Rik2, Acat1, Acp2, Acp6, Acss1, Actr3, AI607873, Aif1, Aim2, Akap13, Amer1, Ankle2, Apof, Arhgap15, Arhgap17, Armc5, Asah2, Atp2b4, Atxn7l1, Axl, Bank1, Bcl6, Blnk, Bmp2,
Brip1, C1qa, C1qb, C1qc, Carhsp1, Cbx5, Ccl6, Ccl8, Ccl9, Ccnd2, Ccr2, Ccr3, Ccr5, Cd14, Cd200r3, Cd22, Cd2ap, Cd52, Cd72, Cd93, Cdk15, Celf2, Cenpe, Cep135, Cerkl,
Cfap210, Chic1, Cited2, Clec12a, Clec4a3, Cnbd2, Cntrl, Commd10, Coro1a, Cp, Ctla2b, Ctsc, Cysltr1, Dcxr, Dek, Cit, Dnal1, Dynlt1a, Ehd4, Epha5, Evi2, Exoc4, Fabp3, Fcgr1, Fcgr2b,
Fcrl2, Fgd2, Flt1, Fnbp1l, Folr2, Frmd4a, Frmd4b, Gatm, Gbp8, Gfm2, GM10722, Gm29094, Gm37515, Gm8369, Gpr171, Gpr37, Gpr65, Gpr85, Grk4, Gvin5, H2-Ab1, H2-DMb1, H2-M2, Hadh, Hdac9,
Heg1, Hfe, Hmgn3, Hmgn5, Hmox2, Icam2, Ier2, Ifi27l2a, Ifi44, Ifit1bl1, Ift22, Ift57, Igfbp4, Igsf11, Ikbkb, Il16, Inpp1, Isg20, Itga4, Itga9, Itgam, Itpkb, Itpr1, Jaml, Kdr,
Kif11, Kif5c, Klra3, Larp7-ps, Lima1, Limk2, Lpcat1, Lrrc4, Lsp1, Luzp1, Ly86, Maf, Marcks, Mcm10, Med12l, Hgf, Miga1, Mki67, Mllt3, Mov10, Mrpl52, Ms4a4b, Ms4a4c, Ms4a6b, Ms4a6c,
Mthfsd, Nbn, Nck1, Nectin4, Nfxl1, Nmral1, Nmt1, Cnp, Nsa2, Nsmaf, Nupr1, Ogfrl1, Ophn1, Oxct1, P2ry12, P2ry14, P2ry6, Pbxip1, Pclaf, Pcp4l1, Pde7a, Pde7b, Phyh, Pik3cg, Pikfyve,
Pilra, Pak1, Pla2r1, Plac8, Pld4, Pou2f2, Ppdpf, Ppt1, Prps2, Psd3, Pycard, Rab27a, Rab32, Racgap1, Rbms2, Rcsd1, Rgs1, Rhox8, Rilpl2, Rnase4, Rnpep, Rph3a, Rsbn1l, Runx3, Samsn1,
Samtor, Selplg, Sh3bgrl, Shfl, Sirpb1b, Ski, Slamf9, Slc12a9, Slc2a9, Slc38a6, Slc60a2c, Slc7a7, Slf1, Slfn9, Snx13, Snx2, Snx5, Ssbp4, Ssh2, St3gal6, Stat1, Rp2, Strip1, Strip2, Swap70,
Tasl, Tasl2, Tbl1x, Tcf4, Tent5a, Tesk2, Timm10b, Tlr1, Tlr3, Tlr7, Tm7sf3, Tmem219, Tnfaip8, Tnfsf8, Treml2, Trim14, Trmt10a, Ubald2, Usp17la, Vsir, Vwa5b1, Wnk1, Xrn2, Zfp457, Zfyve26
